# CPD001 MCF7 6H-bromocryptine mesylate-10.0

Organism: Homo sapiens
Source: Enrichr library LINCS L1000 Chem Pert
Set type: genes differentially expressed after treatment with a drug or compound
Resource: https://clue.io/

Up-regulated or higher (27):
ATP6V1D RPP38 AFF1 B4GALT3 ECD DPYD ESRRA EPB41L1 CEBPE CD33 PSMA7 HADHB AMBN CENPS FAM149B1 ABCC6 HTT IGFBP1 EBP EGF CALD1 CYB561 ABCC8 SLC25A16 CNTNAP1
CCDC181 ELSPBP1

Down-regulated or lower (33):
BECN1 CCDC30 CYBB IL16 INO80B KCNJ12 KIAA0319L KNG1 KRT4 LAMC3 LHCGR MBNL2 NPRL3 NR4A2 NRIP2 NRIP3 OGT OPRPN OR10J1 OSBPL7 PLEKHH3 PLXNB2 PPFIBP2 PPIA PRDM4
PRR14L PRR16 SNTB2 SOS2 SYNRG TDRD3 TMEM63A TXNRD1
